Organism: Rattus norvegicus
Source: Enrichr library DrugMatrix
Set type: genes differentially expressed in rat or human cells and tissues after a compound
Resource: https://ntp.niehs.nih.gov/drugmatrix/

Up-regulated or higher (289):
LOC302085, Dst, LOC120102456, Rpsa, Lrp2, Tpm4, Ftcd, UGT1A6, Psat1, Galnt2, Abhd14b, Hsbp1, Ube2g2, Lmbrd1, Adi1, Mdh1, Acaa2, Thada, Atp5f1a, Uhrf2, Pck1, Rps3a, Pyroxd2, Slc35b3, G0s2,
Yipf5, Cdc50a, Arl2bp, Bcas2, Upb1, RGD1564906, Ppp2cb, Ddi2, C1qbp, Tle2, Gstp1, Rps8, Atp6v1a, Grhpr, Vps25, Agrn, Eef1b2, Acaa1b, Ube2z, Acss2, Clcnka, Ciapin1, Pth2r, Swi5, Rbpms2,
Sdhb, LOC103690178, Palm2akap2, Eef1g, Hspa5, Slc3a1, Adamts1, Cdh1, Ptcd3, Cul3, Sostdc1, Atp6v1c1, Gpx3, Clpx, Me1, Plau, Lamp1, Ctdsp1, Glyatl2, Gatm, Cxxc5, Eif5, Sdcbp, Commd8, Tceal9,
Churc1, Rida, Immt, Smco4, Tmem256, Slc6a18, Rps20, Nomo1, Sdhd, Prr14l, Selenop, Mtarc2, Eif3g, C13h1orf116, Cnot2, Fbxo9, Dcn, Bri3, Sts, Elovl1, Degs1, Tns1, Pole4, Slc22a18, Sar1b,
Tmpo, Sdf2l1, Psmd4, Epcam, Ndufb11, Ap2m1, Mal2, Apoe, Klk1b3, Hnrnpm, Snw1, Igfbp5, Npm1, Rbm8a, Lrpap1, Irak2, Tmem205, Vdac3, Dpp4, Id4, Pigr, Oxnad1, Secisbp2l, Zfp36l1, Gclc,
Rpl12, Smndc1, Src, Cycs, Tcp1, Rps11, Ube2b, Cxcl12, Thap3, Gbe1, Canx, Cyp4a8, Tmod3, Bzw1, Larp7, Dnajc8, Tspan3, Dmac1, Txnip, Rab6a, Uqcrc2, Stx7, Rpl6, Slco1a8, Jade1,
Akr1b1, Shb, Gipc2, Sert1, Slc22a12, Mesd, Cx3cl1, Tmed7, Hspa4, Tollip, Gnb1, Gstt3, Dis3l, Trappc2, Cyb5a, Plekhb2, Ndufs7, Ndufaf8, Ddc, Cpne3, Mrps35, Coa5, Itm2c, Dync1li2, Nr1h4,
Spp1, Slc7a12, Gstm1, Gsta3, Fbp1, Slc38a2, Hbs1l, Tmlhe, Pttg1ip, Slco4a1, Ndufa3, Echs1, Atg101, Id3, Pum2, Slco1a1, Ctsl, Zc4h2, Adhfe1, Ddx50, Khk, Chmp5, Clp1, Otud4, Atp5mc3, Slc27a2,
Trnt1, Tmem50a, Nedd4, Atp6ap2, Zbtb7a, Ldhal1, Psenen, Ephx2, Dusp7, Dhfr, Ldha, Anxa5, Inmt, Cisd1, Manf, Ubqln1, Sec11a, Dennd6a, Gsta2, Adss2, Nit1, Rad23b, Anapc5, Cp, Magt1,
Sf3b2, Sult1c2a, Rheb, Rpl23, Pcbp1, Pitpnb, Mrfap1, Mrpl15, Eps8, Arid2, Cyp2e1, Calm3, Col4a5, Tprg1l, LOC690109, Akr7a3, Ccdc47, Mrpl43, Hspa8, Cryz, Ugdh, Lypla2, Sumo3, Pdia3, Eif2s2,
Grn, Plet1, Rhog, Abhd17c, Dynlt3, Cryab, Kank1, Spns1, Hnmt, Manba, Ctnnal1, Acad8, Mgst1, Sypl1, Mrps33, Xpo7, Cisd3, Idh3g, Tmbim6, Sat2, Fmo1, Amfr, Msl2, Wdfy1, Atp6v0b,
Bnip3l, Nrep, Tmem50b, Fth1, Lad1, Osgin1, Enpep, Umod, Egln1, Gclm, Cd63, Isyna1, Iah1

Down-regulated or lower (311):
Aadat, Abca2, Abhd14a, Acadl, Acadm, Acly, Acsm2, Acta2, Acy1, Add3, Adora3, Agxt2, Ahcy, Aifm1, Akr1a1, Akt1, Alas2, Alb, Anapc2, Ankmy2, Anpep, Apcs, Arpin, Atp1b1, Atp5f1d,
Atp5mc1, Atp5mc2, Atp5mf, Atp5po, Atp6v0e2, Baat, Babam2, Bckdhb, Bckdk, Bkgd, Bpgm, Bpnt1, Btbd10, C18h18orf32, C1qc, Ca2, Calb1, Calm2, Calml4, Capn15, Cbs, Ccn2, Ccng1, Cd74, Cdkn2c,
Cfl1, Chchd3, Clk4, Cltc, Cltrn, Cmbl, Cnpy3, Col4a1, Commd9, Comt, Cope, Cops9, Cox5a, Cox7b, Cpeb4, Crtap, Csrp1, Cstb, Ctbp1, Ctsh, Cxcl16, Dars1, Dcxr, Decr1, Dek,
Depp1, Dnaja2, Dnpep, Dpp7, Dpys, Dstn, Dusp2, Echdc2, Eci3, Eef2, Egf, Eif4a1, Emc10, Emc2, Esd, Espn, Ethe1, Etnk1, Faap24, Fads1, Fahd1, Fahd2a, Fam98a, Flna, Fxyd2,
Fyttd1, G6pc1, Galnt11, Gamt, Glod5, Gng13, Golga7, Gpha2, Grpel1, Guk1, Haao, Hadhb, Hao2, Haus4, Hdip1, Hexa, Hipk1, Hmga2, Hoga1, Hspbap1, Hspe1, Ibsp, Igsf11, Inhbe, Itgb1,
Kcna2, Khdc4, Klf9, Pnp, Kmo, Lage3, Laptm4b, Ldhb, Lhpp, LOC100910973, Ltbp4, Ltn1, Lyz2, Macroh2a1, Mag, Marchf6, Mgat4b, Mgll, Mgp, Minpp1, Mmp2, Mogs, Mpc1, Mpst, Mrpl16,
Mrpl18, Mrpl28, Mrpl52, Mrpl53, Mrps23, Mrps25, Msrb1, Mxd4, Myh9, Naxe, Ndrg1, Ndufa5, Ndufb8, Ndufv2, Nedd4l, Nedd8, Nherf1, Nid2, Ninj1, Nit2, Nlgn2, Npc2, Nptxr, Nudt4, Odc1,
Ostf1, Oxa1l, P4hb, Pabir1, Pah, Papss1, Park7, Pccb, Pdcd6ip, Pecr, Per1, Pfdn1, Pfdn2, Pgk1, Phb2, Phpt1, Plac8, Plbd2, Pnrc1, Pop5, Popdc2, Ppp1r18, Prc1, Prdx1, Prkra,
Prodh2, Prph, Prxl2b, Psma4, Psma5, Psmb10, Psmb3, Psmb7, Psmc2, Psmd2, Psme4, Psph, PTHR1, Pxmp4, Rab11a, Rab29, Rac1, Rack1, Ran, Rbm10, Rdh16, Ren, RGD1561181, Rhoa, Rhoc,
Rmnd5a, Rnaset2, Rnf5, Rnh1, Rpl10, Rpl29, Rpl32, Rpl35a, Rpl39, Rps10, Rps15, Rps17, Rps19, Rrp7a, Sae1, Samm50, Sars1, Sccpdh, Scnm1, Scoc, Selenof, Selenow, Sephs1, Sfpq, Shmt2,
Slc16a1, Slc25a3, Slc37a4, Slc39a8, Slc4a4, Smim7, Smpd1, Snx3, Sod1, Sparc, Srsf5, Ssr2, Stmn1, Stx18, Sub1, Tacr1, Tagln2, Tbce, Terf2, Tfam, Tff3, Tgoln2, Tln1, Tln2, Tmed2,
Tmem14c, Tmem223, Tnfsf12, Tob2, Tpt1, Trir, Tsc22d1, Tsc22d3, Tst, Ttc1, Tuba1b, Tubb4b, Tubb5, Txndc15, Tyrobp, Uap1l1, Uba2, Ube2j2, Ubr5, Urod, Uso1, Usp2, Usp5, Vdac2, Vps29,
Vps51, Vrk3, Wbp2, Wdr11, Wdr18, Wsb2, Ybx1, Yipf1, Zdhhc16, Zfp354a, Znrf1

Gene set: Cortisone-206 mg/kg in CMC-Rat-Kidney-1d
